Organism: Homo sapiens
Source: Enrichr library LINCS L1000 Chem Pert
Set type: genes differentially expressed after treatment with a drug or compound
Resource: https://clue.io/

Up-regulated or higher (13):
AAGAB, AMDHD2, AURKA, CEP164, DTL, IDUA, KNG1, LMX1B, OTOF, PPAN, TOR1AIP1, ZNF821, ZNF83

Down-regulated or lower (20):
ANXA11, ASB8, ATP2B2, BLVRA, CASP2, CDK16, CGREF1, CXCL2, DENR, DNAH17, DOCK6, FGFR2, FOS, KIR3DL1, PRB1, RAB11B, RAI14, RETREG2, SMC4, UBE3C

Set: CPC013 MCF7 24H-f4679-10.0
